# metronidazole-1503

Organism: Homo sapiens
Source: Harmonizome dataset CMAP Signatures of Differentially Expressed Genes for Small Molecules
Set type: small molecule perturbation
Association: gene-small molecule associations by differential expression of gene following small molecule perturbation
Measurement: gene expression by microarray

Increased expression (98):
- AAGAB (alpha and gamma adaptin binding protein)
- ABCA2 (ATP binding cassette subfamily A member 2)
- AHDC1 (AT-hook DNA binding motif containing 1)
- APP (amyloid beta precursor protein)
- ARHGDIG (Rho GDP dissociation inhibitor gamma)
- ARID3B (AT-rich interaction domain 3B)
- BAX (BCL2 associated X, apoptosis regulator)
- BIN1 (bridging integrator 1)
- C2CD2L (C2CD2 like)
- CALCR (calcitonin receptor)
- CARD14 (caspase recruitment domain family member 14)
- CCNO (cyclin O)
- CD34 (CD34 molecule)
- CES3 (carboxylesterase 3)
- CLCF1 (cardiotrophin like cytokine factor 1)
- COL14A1 (collagen type XIV alpha 1 chain)
- CORO7 (coronin 7)
- CRLF1 (cytokine receptor like factor 1)
- DESI2 (desumoylating isopeptidase 2)
- DIO2 (iodothyronine deiodinase 2)
- DNAL4 (dynein axonemal light chain 4)
- DOCK5 (dedicator of cytokinesis 5)
- DRC9 (dynein regulatory complex subunit 9)
- ECE1 (endothelin converting enzyme 1)
- ELOVL4 (ELOVL fatty acid elongase 4)
- F3 (coagulation factor III, tissue factor)
- FBXL7 (F-box and leucine rich repeat protein 7)
- FBXO2 (F-box protein 2)
- FBXW10B (F-box and WD repeat domain containing 10B)
- FSCN1 (fascin actin-bundling protein 1)
- GJB3 (gap junction protein beta 3)
- GLYR1 (glyoxylate reductase 1 homolog)
- GNA12 (G protein subunit alpha 12)
- H2AC11 (H2A clustered histone 11)
- H2AC18 (H2A clustered histone 18)
- HCAR3 (hydroxycarboxylic acid receptor 3)
- HMGN5 (high mobility group nucleosome binding domain 5)
- HNRNPA0 (heterogeneous nuclear ribonucleoprotein A0)
- HOXC10 (homeobox C10)
- HSDL2 (hydroxysteroid dehydrogenase like 2)
- HTR3A (5-hydroxytryptamine receptor 3A)
- IL1B (interleukin 1 beta)
- ING4 (inhibitor of growth family member 4)
- IRF2BP1 (interferon regulatory factor 2 binding protein 1)
- ITFG2 (integrin alpha FG-GAP repeat containing 2)
- LAMP1 (lysosome associated membrane protein 1)
- LDLRAD4 (low density lipoprotein receptor class A domain containing 4)
- LOXL3 (lysyl oxidase like 3)
- LRP6 (LDL receptor related protein 6)
- LRRC23 (leucine rich repeat containing 23)
- MAPKBP1 (mitogen-activated protein kinase binding protein 1)
- MASP2 (MBL associated serine protease 2)
- MBD1 (methyl-CpG binding domain protein 1)
- MCF2L (MCF.2 cell line derived transforming sequence like)
- METTL16 (methyltransferase 16, RNA N6-adenosine)
- MICAL1 (microtubule associated monooxygenase, calponin and LIM domain containing 1)
- MLLT10 (MLLT10 histone lysine methyltransferase DOT1L cofactor)
- MST1 (macrophage stimulating 1)
- NFS1 (NFS1 cysteine desulfurase)
- NGLY1 (N-glycanase 1)
- NR5A2 (nuclear receptor subfamily 5 group A member 2)
- NYNRIN (NYN domain and retroviral integrase containing)
- OAS2 (2'-5'-oligoadenylate synthetase 2)
- ODAD2 (outer dynein arm docking complex subunit 2)
- PCM1 (pericentriolar material 1)
- PDCD6 (programmed cell death 6)
- PIGL (phosphatidylinositol glycan anchor biosynthesis class L)
- PORCN (porcupine O-acyltransferase)
- PPFIA3 (PPFI scaffold protein A3)
- PPP4R3A (protein phosphatase 4 regulatory subunit 3A)
- PSG9 (pregnancy specific beta-1-glycoprotein 9)
- PTCH1 (patched 1)
- PTPRS (protein tyrosine phosphatase receptor type S)
- RAMP2 (receptor activity modifying protein 2)
- RASAL1 (RAS protein activator like 1)
- RBM42 (RNA binding motif protein 42)
- RETREG1 (reticulophagy regulator 1)
- RPS14 (ribosomal protein S14)
- SAP30 (Sin3A associated protein 30)
- SFRP4 (secreted frizzled related protein 4)
- SLC48A1 (solute carrier family 48 member 1)
- SPDEF (SAM pointed domain containing ETS transcription factor)
- STK38L (serine/threonine kinase 38 like)
- STS (steroid sulfatase)
- TAB1 (TGF-beta activated kinase 1 (MAP3K7) binding protein 1)
- TFEB (transcription factor EB)
- TMOD1 (tropomodulin 1)
- TOP3A (DNA topoisomerase III alpha)
- TRBC1 (T cell receptor beta constant 1)
- TRD (T cell receptor delta locus)
- TRIM14 (tripartite motif containing 14)
- TTC38 (tetratricopeptide repeat domain 38)
- VWA5A (von Willebrand factor A domain containing 5A)
- ZCCHC4 (zinc finger CCHC-type containing 4)
- ZDHHC17 (zDHHC palmitoyltransferase 17)
- ZNF134 (zinc finger protein 134)
- ZNF44 (zinc finger protein 44)
- ZNF484 (zinc finger protein 484)

Decreased expression (99):
EGLN3 CDKL3 CCDC69 ZNF250 PRPH BFSP1 PCDHA9 CPAP PTGES HERC6 GSTCD INPP5J TUBA3C CALCOCO1 ZNHIT2 CSF1R SLC26A6 ARHGAP45 CTDP1 NOD1 GABRB2 ANKRD36 ACTG2 DNMT3A ARRB1
MCC RHBDD3 GAMT RNF31 GNG7 FGL1 CTC1 P3H1 HP1BP3 RAB3D CYP1A1 OAS3 RHPN1-AS1 C1orf105 PRKCE HIRA MEFV MVP ARSB DHX8 PUS7L GUSBP3 ABHD17B UBQLN4 SLC12A6
SCAMP5 DUSP2 ZNF423 TGFB3 CCDC9 STARD3 KLHL25 NPIPB15 LINC00339 DAPP1 ECHDC2 ARHGDIB WFDC2 DSCAM STAG3L1 ARRB2 RPRD2 SMPD2 SYBU KCNK15 ACADS VIPR1 STBD1 CBX4 TMEM53
MACO1 MRPL44 VPS9D1 FKBP5 ZNF442 ATP8B1 PDK1 SPAG4 LCP1 SOX12 PRR4 PCOLCE2 MFAP2 SOWAHC GNG4 ARHGEF26 RNF2 GUF1 LZTR1 SLC7A9 METTL2B CNGB3 PRMT7 OSGIN1
